Organism: Homo sapiens
Source: Harmonizome dataset NIBR DRUG-seq U2OS MoA Box Gene Expression Profiles
Set type: drug perturbation
Association: gene-drug perturbation associations by differential expression of gene following drug perturbation
Measurement: gene expression by RNA-seq

Increased expression (140):
RPS21 RPL37A RPLP1 COX6B1 UBB UQCR10 RPL18 RPL38 RPS15 RPLP2 S100A2 ROMO1 RPL37 C19orf33 RPS3 NDUFA9 RPL18A RPS27 RPL41 RPL35A COX8A FAU BOP1 NDUFA11 COX6A1
ATOX1 TIMP1 GAPDH TMEM9 NF2 UQCR11 SNRPB RPS15A RPL8 EIF5AL1 NDUFB7 ANXA2 BLVRB COMMD4 PSMC3 RPL39 KRT17 TBCB MTLN TPM2 HMGA1 RPL28 CCNI COX5B VPS28
LGALS1 MT1E MRPL14 FIS1 RPS29 MYL12B MRPL40 SCAND1 SSNA1 NDUFB10 TMEM109 RABAC1 CCT7 NDUFC2 UBA52 RPS9 NDUFA3 S100A6 TSTD1 POLR2L MDH2 RPL35 MZT2B FES TMEM258
MICOS13 UBL5 SSR4 SNRPC TMA7 LSM7 RPS19 TIMM17B LAMTOR1 GADD45GIP1 RPS5 HSD17B10 HSPB1 NDUFB9 ATP5ME NDUFAF8 MVP LOC112694756 UQCC3 GALE SNRPD2 TIMM13 COX4I1 PSMB6 PRDX5
NDUFA13 IMPDH2 UPK3BL1 RPL19 S100A9 POLR2F LAMTOR4 ISG15 GSDMD TUFM HDGF TMSB10 UBC NDUFA2 RPS10 TALDO1 NHP2 ERGIC3 EIF6 LRRC47 YIF1A C12orf57 ANXA1 NDUFS7 DDAH2
TMEM256 ASPSCR1 MFSD2B DMAC1 PSMB3 MZT2A YDJC PFDN6 SEM1 POLR2J TOMM5 RPL13A BAX PNKD ZNHIT1

Decreased expression (11):
SF3B6, LRRC37B, KTN1, NONO, VAPA, RXYLT1, ADI1, CTNNA1, SNX12, CNBP, MAGED1

Gene list: AD-42-OW73_0.01uM
Dose=0.01uM, SB 415286 targeting GSK3A, GSK3B (Novartis, 4210951)
Link: https://pubchem.ncbi.nlm.nih.gov/compound/4210951
